Organism: Homo sapiens
Source: Enrichr library Sciplex Drug Perturbation Signatures 2025
Set type: genes differentially expressed after treatment with a drug or compound
Resource: https://jaspar.elixir.no/

Up-regulated or higher (499):
ABCC2, ABCD4, ABHD17C, ABHD3, ABL1, ABRAXAS2, ABTB2, ABTB3, ACOX1, ACTG1, ACTN4, ADAM9, ADD3, ADIPOR2, AFF4, AFG2A, AGAP3, AGFG1, AGGF1, AGR2, AHCTF1, AHCYL2, AKR1B1, AKR1B10, AKR1C1,
AKR1C3, ALDH1A1, ALDH3A1, ALDH3A2, ALG8, ALKBH5, ANKLE2, ANKRD17, ANKRD28, ANXA1, ANXA2, APPBP2, AREG, ARHGAP17, ARHGAP21, ARHGEF12, ARL2, ARPC5, ARRB2, ASXL1, ATAD5, ATL2, ATP11A, ATP2A2, ATP6V0A1,
ATP6V1E2, BAG1, BAX, BAZ1A, BCL9L, BMPR1B, BTN3A3, C1QTNF6, CACNA2D1, CALR, CAND1, CANT1, CANX, CAP1, CAPN2, CAPNS1, CARMIL1, CAVIN1, CCDC68, CCDC88A, CCDC91, CCM2, CCND3, CCNI, CCNT2,
CCT6A, CCT7, CD151, CD59, CDC42BPA, CDC50A, CEACAM6, CENPO, CEP128, CEP152, CERS4, CHCHD10, CHD1, CHD8, CHSY1, CLN6, CLOCK, CLPTM1, CLU, CMPK1, CMTM4, CNIH1, CNKSR3, CNNM2, CNTN1,
COASY, CORO2A, COX4I1, COX8A, CPLX2, CPNE1, CPNE4, CPT1A, CRTAP, CRTC3, CSDE1, CTSL, CUEDC1, CYP4F3, DCAF7, DCBLD2, DCTN4, DDHD1, DDX49, DDX55, DENND1A, DHCR7, DIAPH2, DIPK1A, DNAJC8,
DNASE2, DNM2, DNMBP, DPYD, DST, DTL, DTX2, EBF1, ECT2, EFTUD2, EGLN1, EHMT2, EIF4B, EIF5AL1, EIF5B, ELOVL6, ELP4, ENO1, ENOX2, ENTPD4, EP400, EPAS1, EPHX1, EPHX2, ERC2,
ERICH1, ERO1A, EXT1, FADS2, FAM234A, FASTKD4, FCGBP, FGD6, FLII, FLNA, FLNB, FOCAD, FOXK1, FOXM1, FOXRED2, FRMD8, FTL, FUS, FXYD5, FYCO1, GALNT10, GALNT14, GAPDH, GCLC, GDI2,
GINS4, GLS2, GNAQ, GNB1, GNS, GOLIM4, GOLM1, GPAT3, GPC1, GPC6, GPR107, GPX2, GSE1, GSPT1, GSTP1, GTSE1, GULP1, HACD3, HDAC8, HDLBP, HECW1, HIBADH, HMGCS1, HNRNPD, HNRNPR,
HRAS, HSPA5, ICE2, ID1, IDH3A, IGF2BP3, IGSF1, IL18, INO80, INTS10, ITFG1, ITGAV, ITGB1, ITM2B, ITPA, JADE3, JTB, JUP, KANK1, KATNA1, KIAA1549, KIF20B, KIF5B, KNTC1, KPNA4,
KPNA6, KPNB1, KRT18, KRT19, KRT8, KYAT1, LARP4, LDHA, LDHB, LGR4, LIMK1, LMAN2, LPIN1, LRP10, LRP8, LRRK2, LSM5, MACF1, MAD1L1, MAFG, MANF, MAP1B, MARK2, MBD5, MBOAT7,
MCM3AP, MCM4, MCPH1, MED16, MFAP1, MGAT5, MGLL, MGME1, MGST3, MICU1, MKNK2, MOSMO, MRPL3, MRPS18A, MRPS34, MRTFB, MTX2, MUSK, MYADM, MYH9, MYO10, MYO5A, MYOF, NAA25, NBAS,
NCEH1, NCKAP1, NCOR2, NDUFS1, NEBL, NEMF, NEO1, NPRL3, NQO1, NRCAM, NRP1, NSRP1, NTHL1, NTN4, NUDC, NUDCD3, NUP153, NUP155, NUP62, NUP88, NUP93, NUTF2, NVL, PA2G4, PACS2,
PAK4, PAPOLA, PAPSS2, PAQR5, PARD3, PBX1, PCNA, PCYOX1, PFN1, PHACTR4, PHF14, PHF19, PHGDH, PIGN, PIK3C2A, PITPNB, PKM, PLD3, PLEKHM3, PLOD1, PLPP1, PNKP, PNPLA8, POFUT3, POGZ,
POLA1, POLR2L, POTEF, PPA1, PPP1R15B, PPP2R2C, PPP6R2, PRKCSH, PRNP, PROC, PRR11, PRSS3, PSEN1, PSMB5, PSMC4, PSMD11, PSMD14, PTGR1, PTMA, PTMS, PTPN12, PTPN14, PTPRJ, R3HDM1, RAB10,
RABGAP1L, RAD23B, RANBP9, RAPH1, RBBP6, RBL1, RBM47, RBMX, RESF1, RHOBTB1, RHOC, RIC8B, RIMKLB, RNASE1, RNASE3, RNASEH2B, RNF213, RNF24, RNF43, ROBO1, RPL18, RPL30, RPL39, RPS17, RPS18,
RPS6KA3, RPS6KC1, RTN3, RTN4, S100A10, S100A11, S100A4, S100A6, SAE1, SAMD4B, SCD, SEC61A1, SEMA4G, SENP2, SERBP1, SERF2, SETBP1, SF3A1, SFXN5, SGCD, SHLD2, SIPA1L3, SKA2, SLA2, SLC12A2,
SLC1A5, SLC25A13, SLC2A13, SLC2A3, SLC2A6, SLC35B1, SLC38A6, SLC4A2, SLC7A11, SLF1, SLIT3, SMARCC2, SNX5, SOS2, SPINT2, SRBD1, SSB, SSH2, SSRP1, ST3GAL2, STAT6, SUPT5H, SYNJ2, TASOR2, TAX1BP1,
TBC1D5, TBCE, TCERG1, TCF25, TESC, TFB2M, TFPI2, TGFBR2, TGFBR3, THADA, THOC5, THOP1, TIMELESS, TKT, TM4SF20, TMBIM6, TMED10, TMED2, TMEM143, TMEM184B, TMEM41B, TMEM43, TMSB10, TMTC2, TMUB2,
TMX1, TNFSF15, TNRC18, TNRC6B, TOM1L1, TOMM40, TOP2B, TOR1AIP2, TPCN1, TPT1, TRERF1, TRIB3, TRIM16, TSR1, TTC28, TUBGCP2, UBB, UBE3C, UBL4A, UBQLN1, UCHL1, UCK2, UPK1B, USP45, USP53,
VDAC2, VKORC1L1, VMP1, VPS41, VPS45, VPS4B, VPS72, VRK1, WAC, WASHC4, WDR27, WDR35, WDR62, WDR73, WIPF2, WNK1, XPO1, XPO4, XPO7, YAF2, YRDC, YWHAB, ZNFX1, ZNHIT1

Down-regulated or lower (499):
AATF, ABCC3, ACYP2, ADNP, AFF1, AGAP1, AGO2, AHCY, AHNAK2, AIMP2, AK1, AKT3, ANK3, ANKFY1, ANKH, ANKMY1, AP1G1, AP2A2, AP3D1, ARFGEF1, ARFGEF3, ARHGAP44, ARHGEF28, ARHGEF3, ARID1B,
ARIH1, ARMH3, ASAP1, ASAP2, ASPH, ASPM, ATM, ATP9A, ATXN3, BAIAP2L1, BAZ1B, BCAS3, BCL2L1, BICC1, BICDL1, BIRC6, BRAF, BRD3, BRD4, C2CD3, CA12, CACNA1D, CADM1, CAMK2D, CAMSAP2,
CATSPERB, CCDC57, CCNK, CD44, CD46, CDC27, CDC42BPB, CDK12, CDK17, CDKAL1, CDR2, CEBPZ, CFDP1, CHD1L, CHD3, CHD9, CHKA, CHPT1, CKAP5, CLASP1, CLASP2, CLDN2, CLIP4, CLYBL, CMIP,
CNBP, CNTNAP3B, COL27A1, COL4A2, CRIM1, CRK, CSGALNACT1, CTNND1, CUL3, CUL5, CXXC1, CYB5B, CYRIB, DAG1, DAPK1, DCLK2, DDX50, DEK, DENND4A, DENND4C, DGKD, DGLUCY, DHX29, DIAPH1, DIS3L2,
DNAJC1, DNPEP, DOCK1, DOCK5, DPY19L1, DSCAM, DSTN, DUT, ECE1, EDN1, EEA1, EEF2, EFNA5, EGFR, EHBP1, EIF2S3, EIF3A, EIF3F, EIF4G3, ELF2, ELF3, EML4, EPC2, EPN2, EPS15,
ERC1, ETF1, ETFA, ETNK1, EVA1C, EXOC4, EZR, FAF1, FAF2, FAM120B, FASN, FBXL2, FBXL20, FBXO17, FCHSD2, FER, FGFR1, FGG, FHIT, FKBP15, FNDC3A, FNDC3B, FOSL1, FRYL, GABRB3,
GALK2, GDNF, GEN1, GFPT1, GIGYF2, GLG1, GLIS3, GOLGA4, GOLGB1, GOLPH3L, GPATCH8, GPBP1L1, GPCPD1, GPD2, GPHN, GRAMD1A, GRIN2D, GRN, HDGF, HEATR5B, HIBCH, HIF1A, HIP1, HJURP, HKDC1,
HNRNPC, HNRNPK, HNRNPU, HP1BP3, HSP90B1, IER3, IGF1R, IGFBP3, INPP4A, INPP4B, IPO9, ITCH, ITGA3, ITPK1, JARID2, JDP2, JMJD1C, KANSL1, KATNBL1, KDM5A, KHDRBS1, KIF13A, KIF16B, KIFC3, KLF3,
KLHL23, LAMC1, LEPROT, LIMCH1, LIPH, LITAF, LMBR1, LMNA, LPCAT3, LPGAT1, LRCH3, LRMDA, LRP11, LRP12, LRRFIP1, LRRFIP2, MACROD1, MANBA, MAP3K14, MAP3K2, MAP3K20, MAP7, MARCKS, MARK3, MAST4,
MBTD1, MCCC2, MCU, MDM2, METTL16, MGST1, MICU2, MINDY2, MISP, MKI67, MLEC, MLLT10, MLLT3, MLPH, MMAB, MON2, MPG, MPHOSPH9, MPRIP, MROH1, MRPL13, MSH3, MSI2, MTA3, MTDH,
MTMR12, MTRFR, MUC5AC, MUC5B, MYLK, MYO1D, MYO1E, MYO9A, N4BP2L2, NAP1L1, NBEA, NCAPG2, NCOA3, NCOR1, NEDD9, NFAT5, NFIB, NINL, NLGN4Y, NLK, NPM1, NR1D2, NRAS, NRG1, NSMCE2,
NUMB, NUP210, NUP98, OSBP, OSBPL9, P4HA1, PAFAH1B1, PAN3, PAPPA, PARN, PARVA, PATJ, PCED1B, PCGF5, PCNX1, PCNX2, PCSK5, PDE10A, PDE1C, PDE4D, PDE7B, PDE8A, PDE8B, PDIA4, PDSS2,
PDXDC1, PEAK1, PELI2, PGAP1, PHACTR2, PHC3, PHF21A, PHLDB2, PIAS1, PIBF1, PITPNA, PKN2, PKP4, PLCH1, PLD5, PLEKHA7, PM20D1, PMEPA1, POLR2A, PON2, PPP1R13B, PPP6R3, PRDM2, PRG2, PRICKLE2,
PRKAG2, PRKAR1B, PRKCA, PRPF3, PRPF8, PSMA7, PTPN9, PTPRM, PUM2, RAB2A, RABL6, RALGAPA1, RALGAPB, RASAL2, RBBP7, RBM33, RBM39, RBPMS, RFX1, RHOA, RHPN2, RIN2, RLF, RNASE12, RNF115,
RNF19A, ROCK2, RORA, RPL13A, RPL15, RPL23A, RPL28, RPL32, RPL5, RPL6, RPL8, RPLP0, RPS10, RPS19, RPS27, RPS27A, RPSA, RREB1, RSL1D1, RUSC2, SCAI, SCMH1, SEC14L1, SEPTIN6, SERINC5,
SERPINB1, SERPINE1, SETD2, SETD5, SH3D19, SH3KBP1, SH3RF1, SH3RF2, SHANK2, SIK3, SIL1, SLC23A1, SLC25A16, SLC25A21, SLC4A4, SLC7A5, SLF2, SMAD2, SMC6, SMG6, SMIM14, SMYD3, SND1, SPAG9, SPG11,
SPPL3, SPTBN1, SQSTM1, SREBF2, SREK1, SRGAP1, SRPK1, SRRM2, ST3GAL3, ST3GAL4, ST6GAL2, STYXL1, SUMF1, SUPT16H, SYAP1, SYNE2, TAF1, TAF15, TANC2, TANK, TAOK1, TBC1D14, TBC1D2B, TBC1D32, TBC1D4,
TBC1D8, TBK1, TBL1X, TENT4B, TFPI, TGFBI, TGOLN2, THOC2, THRB, THSD4, THSD7A, TLN1, TM4SF4, TM9SF3, TM9SF4, TMEM135, TMEM248, TMEM63A, TNRC6A, TNS3, TOM1L2, TP53, TPD52, TPX2, TRA2A,
TRAM1, TRAP1, TRIM25, TRIO, TRIP12, TRPC4AP, TTLL10, TTLL7, TUBA1B, UACA, UBA2, UBE2D3, UBE2E2, UBE2R2, UBR3, UBR5, UBXN4, UGGT1, UGGT2, UNK, USP24, USP32, USP34, USP36, USP37,
USP9X, VCAN, VPS35L, WASHC5, WDR20, WDR72, WWC1, WWOX, WWP1, WWTR1, XRCC5, YWHAQ, ZC3HC1, ZCCHC10, ZDHHC20, ZFAND6, ZMYM2, ZNF217, ZNF532, ZNF609, ZNF652, ZNRF3, ZSWIM6, ZSWIM7

Gene set: A549 ITSA-1 10UM 24H
